Essential Thrombocytemia C0040028 human GSE2006 sample 434
Homo sapiens, Enrichr library Disease Perturbations from GEO

Study: GSE2006
Set type: genes differentially expressed in disease samples or models against controls
Resource: http://www.ncbi.nlm.nih.gov/geo/

Up-regulated or higher (426):
ABCC4, ABHD17A, ABHD4, ACTB, ACTG1, ACVR1, ADIPOR1, ADIPOR2, AGPAT1, AKR7A2, ALDOA, AMFR, ANP32B, ANXA3, ANXA7, AP2M1, AP2S1, APP, ARF1, ARF3, ARF4, ARHGAP45, ARHGDIB, ARHGEF12, ARL2,
ARL8B, ARPC1B, ARPC2, ARPC4, ARPC5, ARRB1, ASAH1, ATF4, ATOX1, ATP2A3, ATP5MF, ATP5MJ, ATP5PB, ATP6AP1, ATP6V0C, ATP6V0D1, ATP6V1E1, BBLN, BBOF1, BCAP31, BIN2, BLOC1S5, BNIP3L, BSCL2, BTK,
BTN3A2, C11orf58, CALM2, CAP1, CAPN1, CAPN2, CAPNS1, CAPZA2, CAPZB, CCND3, CCNG1, CD151, CD226, CD36, CD63, CD9, CD99, CDC16, CDIPT, CDK5RAP2, CETP, CFL1, CHCHD2, CHMP3, CLU,
CMC2, CORO1C, COTL1, COX4I1, COX6A1, COX6C, COX7A2, COXFA4, CREG1, CRYM, CSDE1, CST3, CST7, CTSA, CTSW, CUTA, CYB5R1, CYB5R3, DAP, DERA, DGKD, DMTN, DNAJC15, DNM3, DSTN,
DYNLT3, E2F1, EGF, EGFL7, EIF1, EIF1B, EIF2AK1, EIF4G2, ELOB, EMP3, ENDOD1, ENO1, ETFA, F13A1, FAH, FAXDC2, FBXO7, FCER1G, FCGR2C, FHL1, FHL2, FKBP1B, FLNA, FLOT1, FSTL1,
FTH1, FTH1P5, FTL, FXYD5, GABARAP, GAPDH, GAS2L1, GDI1, GLA, GLRX5, GLYR1, GMPR, GNAS, GNB1, GNG5, GOLGA7, GP1BA, GP9, GPAA1, GPI, GPX1, GPX4, GSN, GSTK1, GSTO1,
GTF2A2, GTF2IP1, GTF3A, GUCY1B1, H1-2, H2AC11, H2AC19, H2BC12, H2BC12L, H2BC7, H4C11, H4C8, HBA1, HBD, HBE1, HBG2, HBQ1, HLA-A, HLA-B, HLA-C, HLA-E, HLA-F, HLA-G, HLA-J, HNRNPA2B1,
HOMER2, HPCAL1, HPSE, HSD17B12, HSPB1, HTATIP2, HUWE1, ICAM2, IFITM1, IFITM2, IFITM3, IFRD1, IGF2BP2, IKBKG, ILK, ISCU, ITFG1, ITGA2B, ITGB1, ITGB3, ITM2A, ITM2B, JAK1, JAM3, JTB,
KATNB1, KCMF1, KIF2A, KIFAP3, LAMP1, LAMTOR5, LAPTM4B, LAPTM5, LCN2, LDLRAP1, LGALS1, LIMS1, LIPA, LMBRD1, LOC100129361, LRP10, LYL1, MAN2A2, MARCHF2, MATR3, MBNL1, MCM6, MEIS3P1, MFSD1, MGST3,
MICU1, MINDY1, MINK1, MKNK1, MLC1, MORF4L1, MPP1, MT1HL1, MT1X, MT2A, MYH9, MYL6, MYL9, NAP1L1, NBPF10, NBPF15, NCK2, NDFIP1, NDRG3, NDUFA1, NDUFA13, NDUFAF3, NDUFB4, NDUFS5, NECAB3,
NME4, NPC2, NPTN, NQO2, NRDC, NT5M, NUCB1, NXF3, OAZ1, OPHN1, P2RX1, P4HB, PANK2, PARK7, PARVB, PCBP1, PCMT1, PCSK6, PCTP, PCYOX1L, PDGFC, PDLIM1, PDZK1IP1, PEA15, PECAM1,
PF4V1, PFN1, PGAM1, PIP4K2A, PKIG, PNMA1, PNP, POLR2E, POLR2G, POMP, POTEKP, PPIA, PPM1A, PPP6R1, PRKAR1A, PRKAR1B, PRKAR2B, PRKCB, PROS1, PRUNE1, PSAP, PSMD2, PSMD6, PTCRA, PTGS1,
PTTG1IP, PVALB, PXMP4, QSOX1, R3HDM4, RAB13, RAB1B, RAB32, RAB4A, RAB5IF, RAB8A, RABAC1, RALY, RAP1A, RAP1B, REXO2, RHOA, RHOBTB1, RIOK3, RNASET2, RNF10, RNH1, RPL15, RPL36A, RPL4,
RPLP1, RPS27L, RPSA, RSU1, RTN2, RTN4, RTRAF, RUFY1, RYBP, S100A10, SCP2, SEC14L1, SELENOT, SELP, SEPTIN2, SEPTIN5, SERP1, SH3BGRL, SH3BGRL3, SIAH2, SLC35D2, SLC50A1, SNCA, SNHG20, SNN,
SNURF, SNX3, SOD1, SPCS1, SPHAR, SPINT2, SPNS1, SRGN, SRP14, SRSF2, SRSF6, SSR4, STK24, STOM, STRAP, TALDO1, TAX1BP3, TBCB, TBPL1, TCEA1, TERF2IP, TGFB1, TGFB1I1, THBS1, TIMP1,
TMA7, TMBIM1, TMBIM6, TMEM158, TMEM164, TMEM45A, TMEM50A, TMEM59, TMSB10, TPI1, TPP1, TPST2, TSC22D1, TSPAN13, TSPYL2, TST, TUBA1B, TUBA1C, TUBB, TUBB3, TUBB4B, TXNL4B, UBB, UBE2E1, UBE2E3,
UCP2, UFD1, UIMC1, UPF3A, UQCR11, UQCRH, UXS1, UXT, VAMP7, VAMP8, VAPA, VDAC2, VKORC1, VPS8, VTI1B, VWF, WDR1, WDR83OS, XK, XPNPEP1, YBX1, YWHAH, YWHAQ, YWHAZ, ZFAND3,
ZNF185

Down-regulated or lower (174):
ACTN1, AFTPH, ALS2CL, AP1S2, ARL6IP5, ARMCX6, ATP5F1E, ATP5MG, B2M, BEX3, C11orf21, CABP5, CALM3, CAVIN2, CCDC92, CCL5, CD74, CDK2AP1, CDKN2D, CHD1L, CLDN5, CMAHP, CMTM6, COX6B1, CXCL5,
CYCS, DAPP1, DDX11, DHRS3, DOK2, DUSP22, DYNLL1, DYNLRB1, EEF1A1, EEF1G, EMC3, EVL, FKBP1A, FOLR1, GET1, GFI1B, GNAI2, GNAQ, GNAZ, GRAP2, H2AC6, H2BC21, H2BC5, H2BC9, H3C10,
H3P6, HBB, HGD, HLA-DPB1, HMGB1, HMGN2, HSD17B3, IGHG2, ITGB3BP, LEPROT, LILRA6, LIPC, LMNA, LOC254896, LOC728825, LRCH4, LSM1, LY6G5C, MAP3K7CL, MAX, MEA1, MEIS1, MEPCE, METTL9, MGLL,
MIR1244-3, MLH3, MYL12A, MYL12B, MYL4, MYLK, NAT8B, NCOA4, NIT1, NOMO2, NOP53, NRGN, NUDT3, PF4, PGRMC1, PKM, PNN, PNPLA2, PPBP, PPDPF, PRKCD, PTMA, PTP4A2, PTPN18, PTPRO,
RAB11A, RAB31, RABGAP1L, RAC1, REEP2, RGS10, RNF11, RPA1, RPL11, RPL12, RPL13A, RPL13AP6, RPL19, RPL21, RPL23A, RPL23AP7, RPL27, RPL3, RPL30, RPL32, RPL34, RPL37, RPL37A, RPL38, RPL39,
RPL41, RPL7A, RPL8, RPL9, RPS13, RPS15, RPS15A, RPS17, RPS18, RPS2, RPS20, RPS23, RPS24, RPS27, RPS29, RPS3, RPS3A, RPS6, S100A8, SATB1, SEMA4D, SEPTIN7, SIRT2, SKAP2, SKP1,
SMOX, SPARC, STARD8, STAT3, TAF10, TET3, TLN1, TMEM106C, TMEM140, TMEM70, TMSB4X, TMSB4Y, TPT1, TSC22D3, TUBA4A, TUBB1, UBA52, UBC, UBE2L6, UQCR10, USF2, VCL, WBP2, YPEL5
